# CPC006 HA1E 24H-6-diazo-5-oxo-l-norleucine-40.0

Organism: Homo sapiens
Source: Enrichr library LINCS L1000 Chem Pert
Set type: genes differentially expressed after treatment with a drug or compound
Resource: https://clue.io/

Up-regulated or higher (25):
- ARFGAP1 (ARF GTPase activating protein 1)
- MARS1 (methionyl-tRNA synthetase 1)
- ZNF821 (zinc finger protein 821)
- ATP6V0E1 (ATPase H+ transporting V0 subunit e1)
- TMEM165 (transmembrane protein 165)
- FAM174B (family with sequence similarity 174 member B)
- IGHMBP2 (immunoglobulin mu DNA binding protein 2)
- APMAP (adipocyte plasma membrane associated protein)
- KDM4A (lysine demethylase 4A)
- TMEM230 (transmembrane protein 230)
- CXCR5 (C-X-C motif chemokine receptor 5)
- CDC40 (cell division cycle 40)
- CXCR4 (C-X-C motif chemokine receptor 4)
- CDC14B (cell division cycle 14B)
- GABRR2 (gamma-aminobutyric acid type A receptor subunit rho2)
- ENPP1 (ectonucleotide pyrophosphatase/phosphodiesterase 1)
- TJAP1 (tight junction associated protein 1)
- CLN8 (CLN8 transmembrane ER and ERGIC protein)
- EXT1 (exostosin glycosyltransferase 1)
- COPS8 (COP9 signalosome subunit 8)
- ST8SIA3 (ST8 alpha-N-acetyl-neuraminide alpha-2,8-sialyltransferase 3)
- HLA-DRA (major histocompatibility complex, class II, DR alpha)
- ZWINT (ZW10 interacting kinetochore protein)
- ALG8 (ALG8 alpha-1,3-glucosyltransferase)
- ZWILCH (zwilch kinetochore protein)

Down-regulated or lower (19):
- PLXNA1 (plexin A1)
- ZYX (zyxin)
- ZSCAN12 (zinc finger and SCAN domain containing 12)
- SSTR3 (somatostatin receptor 3)
- SIKE1 (suppressor of IKBKE 1)
- ATP6V0A2 (ATPase H+ transporting V0 subunit a2)
- NFIL3 (nuclear factor, interleukin 3 regulated)
- FMO2 (flavin containing dimethylaniline monoxygenase 2)
- CRY2 (cryptochrome circadian regulator 2)
- GAPDH (glyceraldehyde-3-phosphate dehydrogenase)
- ABHD6 (abhydrolase domain containing 6, acylglycerol lipase)
- FOXG1 (forkhead box G1)
- ARHGAP35 (Rho GTPase activating protein 35)
- DHRS2 (dehydrogenase/reductase 2)
- AKTIP (AKT interacting protein)
- ARL4C (ARF like GTPase 4C)
- HLF (HLF transcription factor, PAR bZIP family member)
- HLA-DOA (major histocompatibility complex, class II, DO alpha)
- AFF1 (ALF transcription elongation factor 1)
